CRCGN015_MCF10A_48H:L14
Homo sapiens, Harmonizome dataset Carcinogenome Chemical Perturbation Carcinogenicity Signatures

etodolac 33.27 um perturbation at 48 h in MCF10A (Carcinogenome)

Set type: small molecule perturbation
Association: gene-small molecule perturbation associations by differential expression of gene following small molecule perturbation
Measurement: gene expression by L1000 assay

Increased expression (21):
STAP2, PRKCQ, MAMLD1, AMDHD2, SSBP2, UBQLN2, SGCB, GRAMD1B, APOBEC3F, GPR20, LTC4S, TOP6BL, KCNK10, NUDT6, CLSTN2, TMEM184C, TOX, KRABD4, OPA3, PTGDS, HAVCR1

Decreased expression (19):
RPA3, VIM, PLS1, ARPP19, ZDHHC4, EIF2AK1, MRM2, DNAAF5, NUDT1, CSRP2, FSCN1, PIEZO2, DHX40, KLHDC2, PLK2, LPCAT1, MIOS, F3, ACTMAP
